Set: Differential Pancreatic Panc1 Pilocarpine GSE102880 1
Species: Homo sapiens
Database: Enrichr library RNAseq Automatic GEO Signatures Human
Study: GSE102880
Set type: genes differentially expressed between conditions of a GEO RNA-seq study

Up-regulated or higher (250):
NRGN, MVB12A, FNDC10, PARD6A, FDXR, MAMSTR, RP11-195F19.5, CCDC106, BAX, A4GALT, ZNRD2, PLEKHJ1, UCP2, BCAT2, IER3, REEP6, ZDHHC12, HLA-C, RTN4R, OSBPL5, MXD3, CYBA, GIPC1, CDC42EP1, PLEKHH3,
MBLAC1, ABCD1, HOOK2, OAF, C19orf33, SLC2A4RG, SCO2, SNCB, FAAP20, TIPE1, ACADS, RP11-566K11.2, THAP8, DGCR6L, CTSD, MIIP, SREBF1, RPL13AP5, MMP24OS, VEGFB, TMEM134, DDAH2, GPC1, CPTP, MYPOP,
AC129492.1, FBXL19, ARID5A, RFNG, AGTRAP, LGALS3BP, RARA, CAVIN3, HOMER3, TNFRSF1A, MAP2K2, BCL2L12, PHLDA2, HSPB1, ZNHIT1, EXD3, H2AJ, PCSK1N, SLX1A, THAP3, RHBDD3, TESK1, UNC93B1, IL32, ZNF48,
NAGLU, AC012314.2, RABEP2, LMF1, TPSG1, MBD3, RASSF7, IFI6, LSR, SIX5, PYCARD, TSPO, FUOM, EBI3, UBTD1, TST, AC005943.2, RP11-20I23.1, RNPEPL1, NME3, GUK1, BSG, CHPF, PDZD7, ADORA2A,
MCRIP1, ALKBH7, NELFA, PPP1R16A, CITED1, IKBKG, LHPP, HSD17B1, PHOSPHO1, KCNQ2, ZNF768, NUDT22, KATNB1, NHERF1, KCNG1, TSLIG3C, SIGIRR, SFN, RRAS, TSC22D4, SPSB3, IMPA2, FKBP8, CIAO3, GPR137,
EGFL7, BBLN, IFI35, KPNA7, LFNG, MAP3K10, JMJD7, PSMB10, PDGFA, MAGED4B, WBP1, ITM2C, FIBCD1, SMIM29, NHERF2, KRT7, RAD23A, SECTM1, PLD3, PLEKHF1, CSF2, SCAMP4, PANX2, MSRB1, RTL8C,
RFXANK, ZNF205, MGMT, PKN1, SIPA1, CCN5, SLC29A4, BAD, LAGE3, FAM20C, A1BG, MT2A, SNAPC2, IGSF8, SLC39A13, PITPNM1, RPL35, WASH7P, DDT, ALDH16A1, PCOLCE, TECR, PRR5, INO80B, TMEM255B,
MID1IP1, AC012314.1, LRFN4, STMN3, RP11-295K3.1, MARCHF2, SNTA1, PPDPF, GAA, SLC16A3, CDK2AP2, IRF3, UBXN6, PKIG, MVD, CDIPT, CATSPERZ, CORO1B, KRT14, PAK4, TMEM256-PLSCR3, SCAND1, SCRN2, AGPAT2, LRFN3,
PLIN3, EFNA2, PPP1R14A, KRT81, MPND, PARP10, MPG, XYLT2, ASL, AC012314.3, CTSA, MCRIP2, RP11-577H5.5, DPM3, FAAP100, KRT19, CD320, MAP3K11, CHLSN, TMEM132A, MZT2A, SGTA, TMCC2, ARSA, GPAA1,
IL17RC, APLP1, AC012314.5, PAM16, SPINDOC, PNKD, TAPBP, CSNK1G2, CTBP1, SLC67A1, C19orf25, ROGDI, IGFBP2, FAM234A, DHCR7, TMEM158, BTBD2, PDZD4, ASMTL, IRF9, AC012314.4, PIGQ, TMEM129, NUBP2, AC012314.6

Down-regulated or lower (250):
ZNF267, LONRF2, RP11-835E18.4, ZNF845, RP11-175P13.3, TATDN2P2, ELF2, ADNP2, NNT, GPATCH2L, FAM111B, AC243587.1, ZNF621, ZNF484, PTPRG, LRRFIP1P1, RP11-529K1.3, KDM6A, ABHD14A-ACY1, NAA25, MYCBP2, ENTPD5, USP9X, TNKS2, GVINP1,
BNC2, ZNF724, ULK4P1, RASAL2, SLC9A7P1, RLIM, TTN, COL12A1, AOX1, RLF, MORC3, PPTC7, GPR75, ZNF518B, POTEC, MARCHF1, RAD50, BAZ1A, ZNF253, ACBD7, ZNF614, CHD1, PBRM1, UBR2, ARHGAP32,
DHX9, KIF2A, ZNF436, NALCN, RP11-126O22.10, BIVM-ERCC5, MCTP1, HTN1, UTP20, ZNF699, CTD-2331H12.8, PDPK2P, TUT7, ATP2B4, LRRC8B, KIDINS220, ENTPD7, POTEF, ZBTB34, KLHL27, DMXL1, SHPRH, HMGN2P5, CDK15, RP11-755J8.1,
DNAJA4, TASOR2, BORCS7-ASMT, ZNF480, OXCT1, CALD1, ZBTB5, ANAPC1, FRS2, CPD, DDX20, CEP128, CAPRIN1, CYLD, ZBED6, AC013264.1, ZNF12, NUP160, BIRC6, RP11-366M4.11, RECQL, IL31RA, POTEI, RANBP2, ARFGEF2,
SF3B1, ZNF708, RP11-1023L17.1, RTTN, ZNF256, FGD6, ZNF441, CCDC39, SLFN13, NCBP1, CLK1, LRPPRC, ATAD2B, ATAD2, NBPF19, ZNF302, MMP16, ITGA1, TMEM245, ZNF550, NUP155, ADAT1, ZNF701, PALS1, ABCA11P,
GPD2, THSD7A, DDX60L, BRCA1, AC009060.2, RPGR, ZNF551, REXO1L1P, PAPPA, KIAA0232, SLC26A2, PRP4K, NEK9, RNF38, RNF6, ZNF507, ZNF532, DYNC2H1, ENC1, SULT1B1, STARD13, ARMCX4, AL109923.1, TSPYL5, ZNF805,
CCNE2, FIGNL1, POLR2B, JAK2, ZNF567, CHN2, RP11-474G23.1, FANCI, RALGAPB, RP11-536C10.3, VPS41, CD109, PLCE1, ZNF418, POLA1, LTBP1, CTAGE8, FANCD2, TTK, MFAP3, CLINT1, RP11-126O22.8, WDR7, ZFR, ATXN1L,
CCDC144BP, USP37, SYNC, WDR35, TMEM212, CC2D2A, LAMP3, KLHL14, RBM12, FAT4, ARHGAP19, SEC24A, MAP3K1, C9orf72, ARID2, SMG1P1, SORL1, USP47, AC156455.2, SLC7A6, FAM13B, CNOT1, ZNF776, CTD-2012J19.1, ZNF391,
KLHL11, BRD10, TOPBP1, JMJD1C, ADGRL2, VDAC1P8, ATOSA, PARGP1, ZNF107, BTAF1, ZNF304, CTD-2583A14.10, MAGI3, ALKBH8, BCLAF1, PLK4, ABCC4, PEX1, REL, RBSN, KCTD9, SLC7A2, RP11-463D19.2, OGA, PPARGC1B,
OSTCP1, MYO5C, RP11-124L9.2, UTP25, CH17-64J14.4, ALS2, CKLF-CMTM1, YOD1, RP11-449H3.3, NCR3LG1, GNRHR2P1, ZNF124, BLTP1, ARL10, CEP126, ATR, NRIP2, USP34, PHIP, RP11-564D11.3, SALL4, NPAT, SEC16B, DDHD2, ANKRD18DP
